Organism: Mus musculus
Source: Enrichr library HDSigDB Mouse 2021
Set type: gene signatures collected for Huntington's disease research
Resource: https://www.hdinhd.org/

Genes (1201):
Aamp Abca7 Abca9 Abcf1 Abl1 Acadl Acan Acbd4 Acot1 Acot10 Acp4 Acta1 Actc1 Actg2 Actn1 Actr10 Actr1a Acy3 Adam17 Adamts5 Adar Adgra1 Adgrg5 Adh5 Adk
Adora1 Adprs Adrb1 Aebp1 Aen Aff1 Afp Agpat1 Ahdc1 Aida Aif1 Aif1l Akap10 Akap12 Akap9 Akt3 Aldh18a1 Aldh1a3 Aldh2 Aldh3b1 Alg3 Alkbh7 Alx1 Alx4 Ambra1
Amn1 Amotl2 Anapc10 Anapc15-ps Anapc16 Ang6 Angpt4 Ankrd17 Anks3 Ano1 Ano8 Anxa1 Anxa3 Anxa5 Ap1g2 Ap1m1 Ap2a2 Ap2m1 Ap3b1 Ap3s2 Aprt Aqp11 Arap3 Arfgap3 Arhgap35
Arhgdib Arhgef12 Arhgef17 Arhgef7 Arid4b Arl2 Arl4c Arl6ip1 Armcx4 Arrdc4 Arvcf Asap1 Asb2 Asb5 Asl Asxl2 Ate1 Atf7 Atp5pb Atp9b Atraid Atxn7l3b B3glct B4galt3 Bad
Baiap2 Basp1 Batf Baz1a Baz2a Bcam Bcas3 Bcl10 Bcl2l2 Bcorl1 Bdh2 Bdnf Bean1 Bex1 Bhlhe41 Bicd2 Bin1 Birc7 Bmp1 Bmp5 Bola1 Brd1 Brd3 Brinp1 Bscl2
Btg3 Bud31 C2 C2cd2 Cab39 Cacna1a Cacnb4 Cald1 Calm2 Calm3 Carhsp1 Cask Cav2 Cavin2 Cbx4 Cc2d1b Ccdc137 Ccdc191 Ccdc28b Ccdc50 Cck Ccl5 Ccnd1 Ccnd3 Ccne2
Ccng1 Ccni Ccny Ccnyl1 Ccs Cct2 Cd247 Cd276 Cd40 Cdc27 Cdc34 Cdc37l1 Cdc40 Cdc42se2 Cdh13 Cdh19 Cdh4 Cdk15 Cdk16 Cebpg Cela1 Cenpu Cenpx Cep104 Cep164
Cep170 Cers6 Cfl1 Cfl2 Chchd2 Chchd3 Chd1 Chd1l Chd2 Chd8 Chmp4b Chmp7 Chtf8 Ciao2b Ciapin1 Cimip2b Ckap4 Ckb Clcn5 Clec16a Clec2f Clic1 Cln8 Clpp Clptm1
Clspn Clstn1 Cltb Cmtm7 Cnih3 Cnn3 Cnot1 Coasy Col16a1 Col27a1 Col4a1 Col4a2 Col4a4 Col5a1 Col7a1 Commd3 Copb1 Cops9 Copz1 Copz2 Coq5 Coq8a Coro1c Cox10 Cox6a1
Cox6b1 Cox7a1 Cox7a2 Cpeb2 Cpsf3 Cpz Creg1 Crmp1 Csdc2 Csk Csnk1g1 Csnk1g2 Csnk2a2 Cspg4 Csrp1 Cstb Ctbp1 Ctbp2 Ctdnep1 Ctif Ctnna3 Ctnnd1 Cttnbp2nl Ctxn1 Cul1
Cxadr Cxcr5 Cxxc1 Cyb561d2 Cyb5r3 Cyba Cyfip2 Cyth3 Dbnl Dcaf12 Dcaf6 Dctn6 Dctpp1 Dda1 Ddah2 Ddit4l Ddx21 Ddx42 Dexi Dffa Dhrs3 Dhx29 Dhx33 Disp1 Dkc1
Dlg1 Dmac1 Dmrta2 Dnaaf2 Dnajc2 Dnajc4 Dner Dnmt3a Dnmt3b Dock8 Dok5 Dolpp1 Dph3 Dpp3 Dpp9 Dpysl2 Drd4 Drosha Dsp Dstn Dtnb Duoxa1 Dusp11 Dusp7 Dusp8
Dync1h1 Dync1i1 Dync1li2 Dync2i1 Dynll1 Dyrk1b E2f3 Eapp Ecscr Ecsit Edrf1 Eea1 Efl1 Efnb2 Eif1 Eif3e Eif4ebp1 Eif5a Elf4 Emd Emx2 Endod1 Eng Ephx2 Epn2
Epop Erbb2 Ercc1 Erf Ergic3 Erlec1 Erlin2 Erp27 Espn Etfb Etv4 Etv6 Evi5l Exoc2 Exoc4 Faap20 Fads1 Fads3 Fam131c Fam13b Fam149a Fam168a Fam171a1 Fam204a Fam222b
Fam53c Far2 Fars2 Fau Faxc Fblim1 Fbln2 Fbxl18 Fbxl8 Fbxo10 Fbxo32 Fbxo34 Fbxo46 Fbxo6 Fdx2 Fem1c Fen1 Fgf13 Fgfr1 Fgfr1op2 Fibin Fignl2 Filip1 Fkbp15 Flad1
Flna Foxd1 Foxd3 Foxo4 Foxp1 Fscn1 Fstl3 Ftsj3 Fubp1 Fxyd5 Fyn G3bp2 Gab2 Gabarap Gabarapl2 Gabre Gadd45gip1 Galnt18 Gdap2 Gdf11 Gdf6 Gemin5 Ggct Ggnbp2 Gipc1
Git1 Gla Glb1 Glce Glipr1 Glmp Glo1 Glud1 Gnas Gnb1 Gne Gng12 Gp1bb Gper1 Gpr108 Gpr137c Gpr45 Gps2 Gpx8 Grb2 Grik5 Grip1 Gse1 Gsto1 Gypc
Habp4 Hacd1 Hadh Has2 Hdac11 Hdac7 Hdlbp Heatr5b Hecw1 Hecw2 Helq Hemk2 Herc2 Heyl Hhat Hic2 Hilpda Hint1 Hint2 Hint3 Hipk4 Hira Hltf Hmga2 Hmgb1
Hmgn5 Hmox1 Hoxa4 Hoxc10 Hoxc5 Hoxc9 Hs1bp3 Hs2st1 Hsd17b10 Hspa13 Hspa5 Hspa8 Hspbp1 Hspd1 Huwe1 Hyal1 Ibtk Ier3ip1 Iffo2 Ifngr1 Ift27 Ift74 Igbp1 Igsf5 Igsf9
Ikzf2 Immp2l Impdh2 Inava Inka2 Ino80b Inpp1 Intu Irag1 Irf2 Isl2 Itga1 Itga11 Itga6 Itm2c Itpripl2 Itsn1 Ivl Ivns1abp Jag1 Jak3 Josd1 Jun Jup Kalrn
Kansl1 Kcnj4 Kcnmb1 Kdelr1 Kdm1a Kif15 Kif3a Klhdc2 Klhdc8a Klhl1 Klhl13 Klhl23 Kmt2d Kntc1 Kpna4 Kptn Kxd1 L3mbtl3 Lactb Lad1 Lamb1 Lamc1 Lamtor2 Laptm4b Larp4b
Lars2 Las1l Lasp1 Lef1 Lenep Leprotl1 Lhpp Lias Limch1 Limk2 Lims1 Lipa Lmf1 Lmf2 Lmnb2 Lmo4 Loxl2 Lpl Lratd2 Lrch3 Lrch4 Lrif1 Lrig3 Lrpap1 Lrrc10
Lrrc58 Lrrc75a Lrrcc1 Lrrfip1 Lrrk2 Lsm11 Lst1 Luzp1 Lyar Maff Mafg Mak16 Malrd1 Man1c1 Man2b1 Man2b2 Map2k2 Map3k10 Map3k3 Map7d3 Map9 Mapk12 Mapk6 Mapk8ip3 Mapre3
Mark2 Mars1 Mast2 Mast4 Mau2 Max Mbp Mbtd1 Mcf2l Mcl1 Mcmbp Meak7 Mecom Med13l Med26 Megf10 Meis3 Men1 Meox1 Mepce Mettl16 Mettl23 Mettl26 Mex3a Mex3c
Mex3d Mfhas1 Mga Mical3 Micu1 Mien1 Mier2 Mif Mindy2 Mipol1 Mkln1 Mllt10 Mllt3 Mmachc Mmp14 Mmp17 Mmp2 Mmp9 Mnat1 Mob4 Morf4l1 Morn2 Mpc2 Mphosph8 Mpi
Mras Mri1 Mrpl30 Mrpl36 Mrpl45 Mrpl54 Mrps15 Mrps18b Mrps21 Mrps24 Mrps26 Mrps5 Mrrf Mrtfa Ms4a2 Msn mt-Atp8 mt-Co1 mt-Co2 mt-Nd2 mt-Nd4l Mta1 Mtch2 Mtf1 Mtmr1
Mtmr14 Mtmr3 Mtmr6 Mtor Mtres1 Mtrf1l Mtrr Mus81 Mustn1 Mxd3 Mxd4 Mycbp2 Myl12b Myl2 Mylk Myo18a Myo9b Mysm1 Naa16 Naa40 Napa Nbdy Ncbp3 Nck1 Nckap1
Ncor2 Ndn Ndufa10 Ndufb11b Ndufb2 Ndufb9 Ndufc1 Ndufv2 Ndufv3 Nemf Neo1 Nexmif Nf1 Nfib Nfix Nfkb2 Ngfr Ngrn Nhsl1 Niban1 Nipsnap2 Nisch Nkap Nkapd1 Nkapl
Nme2 Nme4 Nop53 Nox4 Npas3 Npc2 Npnt Nr1i3 Nrip1 Nrxn2 Nt5c Ntmt1 Nuak1 Nucks1 Nudt16 Nudt9 Nufip2 Nup133 Nup54 Ociad1 Odc1 Ogdh Ogfod1 Ola1 Olfm1
Onecut2 Opa1 Opn3 Ormdl2 Otud7b P3h3 P3h4 Pa2g4 Pabpc4l Pabpn1 Pafah1b2 Palld Pappa Pard6g Parp3 Parva Pbp2 Pbx2 Pcbd2 Pcbp3 Pcdh1 Pcdhgb4 Pcdhgb6 Pced1b Pck2
Pcnx4 Pcsk7 Pcyox1 Pdap1 Pde1b Pdzd8 Peak1 Peg10 Pgm3 Pgm5 Phactr1 Phf20l1 Phldb2 Phox2a Pi4k2a Pigt Pik3ca Pik3cb Pim1 Pin1rt1 Pip5k1c Pitx1 Pja2 Pkn2 Pknox1
Pkp4 Pla2g2d Plac8 Plcl1 Plekhg2 Plekhm3 Plekhn1 Plin3 Pmel Pmp22 Pnpla6 Poldip2 Pole3 Polr2a Pomgnt1 Pon2 Pou3f3 Ppargc1b Ppic Ppil4 Ppm1l Ppp1r11 Ppp2r2b Ppp2r2d Ppp2r5b
Ppp3ca Ppp4r3b Pprc1 Ppt2 Prdm11 Prex2 Prkab2 Prkag2 Prkar1b Prkcd Prkcsh Prkx Prmt2 Prmt5 Proser1 Prpf40a Prpsap1 Prr13 Prr5 Prss12 Prss50 Psd Psma7 Psmb8 Psmd1
Psmd14 Psmd2 Psmd3 Psme1 Pth1r Ptk2b Ptpn12 Ptpn13 Ptpn14 Ptpn23 Ptrh2 Ptrhd1 Purb Pycr1 Pygo2 R3hcc1 Rab11fip2 Rab2b Rab3b Rab3ip Rab43 Rab5c Rab5if Rab6a Rab7b
Rabac1 Rabgef1 Rad50 Raly Ranbp1 Rap1gap2 Raph1 Rasal2 Rasgef1a Rasgrp3 Rb1cc1 Rbfox1 Rbm24 Rbm4 Rbm42 Rbms2 Rbmx2 Rcan2 Rcc2 Rd3 Rest Rfc2 Rfx5 Rgl1 Rgl3
Rgs12 Rgs17 Rgs3 Rgs5 Rhbdl2 Rhoq Rin3 Riox1 Rnaseh2b Rnaseh2c Rnf157 Rnf187 Rnf19a Rnf217 Rnf7 Rnpc3 Rnpep Ro60 Rock1 Ror1 Rora Rpl10-ps3 Rpl11 Rpl14 Rpl15
Rpl26 Rpl28 Rpl31 Rpl36a Rpl36al Rprm Rps27l Rps6kb1 Rps7 Rps8 Rps9 Rragd Rreb1 Rrp1 Rrp9 Rspry1 Rsu1 Rtl8a Rtn3 Runx1t1 Rusc1 S100a1 Sac3d1 Safb Samd14
Samhd1 Sap130 Sap18 Satb1 Scaf1 Scn3b Scrn1 Scyl1 Sdcbp2 Sec14l1 Sec31a Sec61a2 Selenon Sema5b Senp3 Serbp1 Serinc2 Serp1 Setd1a Sf3b2 Sfxn3 Sh3kbp1 Sh3pxd2a Shc2 Shisa4
Shld1 Sigmar1 Sipa1 Sirt2 Siva1 Skap1 Slc25a19 Slc25a3 Slc25a45 Slc29a4 Slc35e3 Slc36a1 Slc38a12 Slc39a9 Slc3a2 Slc41a2 Slc4a2 Slc4a7 Slc6a6 Slc6a8 Slc7a10 Slf1 Slmap Smad2 Smad6
Smarca4 Smarcc1 Smarcc2 Smarce1 Smg5 Smim1 Smpd1 Snap29 Snap91 Snapc4 Snn Snw1 Snx10 Snx15 Snx18 Snx21 Socs6 Sorbs2 Sorcs1 Sp1 Spa17 Spg11 Spg21 Spi1 Spns1
Spr Spred2 Sqstm1 Srd5a1 Srp72 Srpk2 Srpx2 Srr Srrd Srrm2 Srsf10 Ss18 Ssr1 Ssr2 St3gal2 St3gal5 St6galnac6 Stk4 Ston1 Stx17 Stxbp6 Sugt1 Sulf2 Sv2a Svil
Swi5 Syf2 Syk Syndig1l Syne1 Syngr1 Synj2bp Sytl2 Tanc1 Tanc2 Tank Tars2 Tbc1d1 Tbc1d16 Tbc1d2 Tbc1d22b Tbc1d9b Tbcc Tcaf1 Tcerg1 Tcf19 Tcn2 Tcof1 Tec Tecpr2
Tecr Tef Tekt2 Ten1 Tenm4 Tent5a Tfcp2 Tfip11 Tg Tgfbr1 Thoc2l Thsd1 Timm17a Timp1 Tkt Tle6 Tlr2 Tlr4 Tm4sf1 Tmbim4 Tmcc2 Tmco1 Tmed3 Tmem130 Tmem151a
Tmem160 Tmem183a Tmem252 Tmem37 Tmem41a Tmem42 Tmem44 Tmem50a Tmsb10 Tmsb15a Tnfaip3 Tnfsf13 Tnrc6b Tom1 Tom1l2 Tomm20 Top1 Topbp1 Tpm2 Tppp3 Tpr Traf1 Trappc9 Trdn Trim11
Trim3 Trim33 Trip6 Tsku Tspan2 Tspan3 Tspan9 Tsr2 Tsr3 Tssk4 Tstd3 Ttc28 Tuba1a Tut7 Twist1 Twnk Txndc11 Uaca Ubac1 Ubald2 Ubap2 Ubash3b Ubb Ube2m Ube2ql1
Ube2r2 Ube3c Ubqln1 Ubr7 Ubtd1 Ubtd2 Ubxn1 Ubxn8 Uchl1 Uchl5 Upf2 Upf3b Uqcrb Urm1 Urod Use1 Usp13 Usp20 Usp42 Usp45 Usp46 Usp50 Usp8 Utrn Uty
Uvssa Vapb Vcf1 Vcp Vdac1 Vegfb Vgll4 Vmac Vps25 Vps26b Vps35 Vps35l Vps36 Vps72 Vps8 Wapl Wdcp Wdr33 Wdr45 Wdr53 Wdr73 Wipi1 Wsb2 Wwox Xpnpep1
Xylt2 Ypel3 Ythdc2 Ywhab Ywhaq Zbtb14 Zbtb38 Zbtb4 Zbtb7a Zc3h12a Zc3h15 Zc3h6 Zcchc10 Zcchc9 Zdhhc12 Zdhhc17 Zdhhc2 Zdhhc20 Zeb2 Zfhx3 Zfp37 Zfyve1 Zmiz1 Zmym5 Zranb2
Zrsr2-ps1

Gene list: Expression In Mbnl1/2 KO MEFs Treated With Control siRNA Vs Untreated WT MEFs GSE60487
Study: GSE60487
